UPP1
Homo sapiens, CM4AI KOLF21J CRISPRi Gene Perturbation Atlas, Harmonizome

Up-regulated genes (220):
ABCG5, ABHD12, ADAM7, ADGRE1, ADRB3, AFG3L2, AGPS, AJM1, ALDOB, ANKRD22, ANKRD55, ANKS4B, AOC1, APOBEC1, APOH, AQP1, ARGFX, ASCL5, ATP13A4, ATP4B, BDP1, BRDT, BTBD19, C11orf87, C19orf18,
C1orf232, C9, C9orf78, CAMK2B, CARS1, CCDC116, CCDC186, CCDC78, CCL5, CCNI2, CCNL2, CCR3, CD14, CD177, CD300LG, CDC20B, CDH10, CDKL3, CDKN2B, CFAP47, CFHR3, CIMIP5, CITED1, CLEC14A, CLINT1,
CLNK, CNNM3, COL11A2, CPA4, CRYBB3, CS, CSF1, CTXND2, CYP2A6, DAGLA, DAO, DBH, DEGS2, DERPC, DLX3, ENDOU, ENTPD8, EPB41L2, EPHB3, ERVV-2, EVA1B, FAM117B, FAM240C, FGF17, FNDC1,
FOXE3, FOXG1, FOXQ1, GATA5, GBP2, GDPD3, GFI1B, GIPC3, GJA4, GLIS2, GMNC, GPR12, GSTT4, H1-6, H2AC16, HELZ2, HES2, HNF4A, HPF1, HTD2, HTR3B, IGFL3, IL1R2, IL31RA, ITGA11,
KCNJ5, KIF14, KRABD4, LHFPL7, LIPH, LOC124903372, LOC124906010, LRRC19, LRRC43, LRRIQ4, LRTM2, LVRN, LY6G6D, LY6S, LYLDT1, MAJIN, MAMLD1, MAP3K13, MBL2, MEIG1, MEMO1, MIP, MRTO4, MSN, MTHFD2L,
MYL10, MYO1C, MYPN, NAA11, NAE1, NCAM1, NEU4, NEUROD2, NIPAL4, NKX3-2, NME6, NMUR1, NPIPA8, NR2F1, NT5DC4, NUDT4B, NUTM1, NXPH3, OGFOD2, ONECUT3, OPRM1, OR2A1, OR5P3, OR6B1, OSR2,
OTOS, PASD1, PCK2, PGLYRP2, PGR, PHYHIPL, PKP3, PLET1, PLVAP, PRDM5, PRDM7, PTHLH, PTPRQ, RAB41, REX1BD, RIMBP2, RLN3, RNF169, RSPH10B, RTL9, RTN4RL1, S100Z, SCN4A, SCNN1A, SDR16C5,
SDR9C7, SERPINA11, SERPINC1, SH2D4B, SIGLEC11, SIGLECL1, SIX2, SLC11A1, SLC19A1, SLC25A41, SLC26A4, SLC38A8, SLC67A2, SPCS3, SRGN, SRRD, STK17A, STMND1, SULT2A1, SURF2, TAS2R1, TAS2R19, TBX20, TCP10L, TGM5,
TIGD3, TMEM176B, TMEM191B, TMEM214, TMPRSS11E, TMPRSS13, TRIM31, TSEN15, TSHZ1, TXLNG, UBALD1, UBAP1, UBE2U, VTCN1, WNT2, ZBTB5, ZDHHC3, ZG16, ZNF124, ZNF721
